# LJP007 HT29 24H-PD-0325901-0.04

Organism: Homo sapiens
Source: Enrichr library LINCS L1000 Chem Pert
Set type: genes differentially expressed after treatment with a drug or compound
Resource: https://clue.io/

Up-regulated or higher (199):
RALGDS, CDH1, BTG1, NUPR1, CDKN1C, ELF3, IDS, PIK3IP1, AFF1, CPM, PROM1, AOC1, SRSF11, ALDH1A1, CBLB, SPINT2, NRIP1, MVP, TNFSF10, WIPI1, BDH2, HECA, CLDN3, ANK3, IGBP1,
LXN, RAB11FIP1, AAMDC, SLC67A1, CFB, CTSA, DDAH2, GCC2, SCAND1, GPX3, RNF11, BTG2, ALDH2, H1-2, SLC11A2, PRSS8, MAGED2, DYNLRB1, SULT1A1, MYLIP, SERPINA1, GRN, TFF3, SOX4, C2CD5,
CEACAM5, HCP5, AKR7A2, DDX17, VPS13B, ANXA4, RAB13, ABAT, IFI6, SLC26A2, PDCD4, GABARAP, RPL31, EFNA1, RETREG1, MICAL1, CDKN2C, PLEKHA5, SEMA6A, DAB2, HOXA5, SLC44A4, LY75, SRRM2, PGGHG,
ATRX, ANKRD10, ETNK1, FCGBP, TMC5, SPATA20, MFAP5, ZNF91, N4BP2L2, PRR15L, RARRES1, KLHDC2, ERBB3, SH3BGRL, CITED2, SMPDL3A, OLFM4, NAV2, CFTR, RSRP1, SESN1, ADD3, QPRT, PLAAT4, SELENBP1,
HLA-E, SPINT1, FXYD3, CEBPA, ISCU, CELF2, GPATCH8, DECR1, SUCLG2, PLAGL1, HSD17B11, ANPEP, H2BC5, CCDC28A, BNIP3L, SELENOP, DAPK1, EFHC1, CCNG2, ATP9A, SIDT2, TOX, SSR4, ORAI3, SLPI,
HSPB1, GSN, CAPG, ERBB2, CDH17, CAT, CASP7, PIK3R3, HTATIP2, SNX2, TPP1, PTGER4, RAB9A, PHACTR2, AGR2, LTA4H, PSMB8, KLF5, FOXO4, SLC3A1, TAX1BP3, TSC22D3, LZTFL1, SKAP2, PDZK1,
BEX1, NDUFA3, HMOX1, MAGED1, FOXO3, HBP1, RBKS, PHYH, MTSS1, NEU1, UCP2, SERPINB1, GLS, SLC46A3, PBLD, ARL6IP5, MYB, LCN2, TTC39A, MXI1, PDZK1IP1, PYCARD, YPEL5, H2AC25, ABCG1,
FZD2, CD24, NOTCH2NLA, SLC4A4, WFDC2, TRA2A, SCNN1A, GOLPH3L, CRIP1, TMEM59, TOX3, KLHL24, CCDC92, CEACAM6, FXYD2, TXNIP, MGST3, LGR4, SEPHS2, MAF, ARMCX1, PLPP3, AMACR, NPC2

Down-regulated or lower (168):
SPARCL1 HLA-DPA1 MYBL2 CKS1B NME1 RANBP1 NIBAN1 MS4A1 HSPH1 TMX1 SLC5A6 ENO1 CPE EFEMP1 DNAJC9 PAICS FST KCTD12 ASNS COPS7A CBFB FABP5 DKK1 ARHGDIA HSPA8
CCNA2 MCM3 SLC7A5 CDC6 SPRY4 NELL2 NOLC1 CENPU CCDC86 CDK1 POLR1G TRAP1 ENC1 PUM3 PAX5 ADORA2B DSCC1 SHC1 WDR74 MRTO4 CD74 BIRC5 GINS2 PUS7 ITGB5
HACD3 LMNB1 RRM2 TYMS NT5DC2 EXO1 PPIF PEA15 CDC25A AGPAT5 CHEK1 CTNNAL1 MTHFD1 BYSL CAV1 SLC7A11 EIF1AX ATAD2 EREG UBE2S RFC3 IARS1 RUBCNL FOSL1 WDR12
LRP8 IMP4 CDCA3 TIPIN CCT5 DHX9 TRIB2 ELAVL1 EXOSC2 YRDC IGL UCK2 TK1 DDX21 SPARC SRM EPHA2 IER3 C1QBP INPP1 CALU DPH2 RRS1 RAD51 PYCR1
PNO1 P2RX5 NOP56 TCL1A HJURP RRM1 CDC45 STEAP1 EGR1 RANGAP1 IGFBP5 CTPS1 MAP1B SHCBP1 NLE1 CHEK2 RCC1 GRPEL1 FASN RIOX2 PHLDA1 GEMIN4 LOXL1 DUSP5 NPM3
GINS3 MCAM DDX10 PLK1 HSPD1 STAP1 NOP2 NOP16 OGFOD1 GINS1 DUSP6 MYBL1 ABCE1 MCM6 DTL TMEM158 FEN1 DKC1 CCNB1 MCM7 PPAT CCN1 TRIP13 CDC20 BOP1
MYC SLC35F2 BCAT1 SLCO4A1 ELOVL6 RFC2 TPM4 CCDC85B ANXA1 DPT MSH6 GRWD1 MCM10 MCM4 ODC1 IFRD2 SPRY2 HSP90AB1
